IL6 anti-IL6 monoclonal antibody, neutralization human GSE62941 sample 1555
Homo sapiens, Enrichr library Gene Perturbations from GEO

Study: GSE62941
Set type: genes differentially expressed after knockdown, knockout, mutation or overexpression of the named gene
Resource: http://www.ncbi.nlm.nih.gov/geo/

Up-regulated or higher (287):
SPRYD7, GSDME, TDRD10, GAS6, VANGL2, SEPTIN7P9, PROCR, SMAGP, CCN2, LOC221946, SPEM2, SPOCK2, POGLUT2, TOX2, NFE2L3, CYP4B1, FRMPD1, WNT5A, ADRB2, APLP1, LBH, LOC100507487, PDZK1, PLAAT1, C8ORF60,
SEMA3G, NIBAN1, FKTN, PRAG1, H1-3, SCGB3A2, C8G, SLC16A2, DISP2, SEMA3C, S100A2, COL18A1, LOC100129550, APOBEC3B, SERPINI1, TNFSF15, PGM5, KLK5, NPNT, BMAL1, ALOX5AP, DUSP1, GADD45A, MIR3936HG, CLIC2,
DOCK3, PRMT6, TSTD1, MAP2, RNF145, IL31RA, KRT81, SLC7A13, ASIC1, SYT17, PHYHIPL, LINGO2, DOK7, PDGFC, AKAP5, ALDH1A1, RIMKLA, GJB2, LOC153682, AANAT, MYBPC2, FLI1, TMSB15A, RNF182, ARHGEF26,
CYP4F11, MMP28, AGXT2, CCDC183, LOC100130360, SOCS2-AS1, RBM24, PYCARD, RGS9, LOC101929897, CRLF1, HPSE, CPLX1, PRICKLE1, NBEA, RASA4, ABCA8, DNLZ, GPNMB, MICAL1, ACTC1, RAB15, SESN1, CARNMT1-AS1, CGN,
LOC729162, LOC101926996, PLXNB3, TSPAN7, PIRT, EGR1, SYDE2, LAMA1, LINC01270, LOC100287497, CDKN2B, CPNE2, GALNT10, LPAR1, LOC643549, CAMK1D, CAVIN2, OLR1, AMOT, MIR1915HG, C4orf46, RPS16P5, FKBP1B, LOC100130285, ADGRG7,
CYP26A1, AMZ2P1, TMEM235, HCFC1R1, SCD5, LOC646903, KIAA0319, TENT5B, ST6GALNAC2, SPINK2, CRABP2, TRPC1, MATN3, DUSP14, SCUBE2, MSRB3, EDN1, CYFIP2, ULBP1, TNNC1, MYL9, DKK3, CRNDE, CST6, AGBL2,
IRS1, KCTD12, EFEMP2, PGBD5, ABLIM3, LOC102724927, LOC284242, WASIR1, MB21D2, ZC3H12D, OLFML2A, SEPTIN4, ARL2BP, FAM229B, DCDC2, OLFM2, ZNF480, LDAF1, FHL1, SLAMF7, PSG7, C1orf198, GPR52, ARHGAP42, FZD7,
TPM1, CHCHD6, IFNA13, SFTA3, EGFL6, NEXN, TYMSOS, GALNT7, LRRC49, DENND3, TMEFF1, LOC101927815, CCND1, EID3, PLAAT3, STK31, FBXW10, DDB2, KRT15, LOC100289026, SOCS2, LINC01106, TXK, ADGRG2, NPY,
PLAG1, MATN2, PEG10, PLEKHH2, KIAA1217, IGFBP2, ARRB1, MBNL1-AS1, CYP4F3, TM6SF1, ANKRD29, RHOC, ARHGEF26-AS1, ENPEP, GDPD3, PGBD1, CD302, HMGN2P46, LACTB, JADE1, LOC100507164, PRSS35, GPR143, PRKACB, FRMD3,
CHST6, YPEL1, LOC440864, COL4A2, ZFPM2, COL12A1, CAMK2D, RYR1, SLC1A1, ROR1, WDR54, SUSD2, TRIM16, CCN1, LOC100129935, SPRED1, ENPP2, GOLT1A, MFAP5, MDK, S100A4, KRT80, PRSS23, ENTREP1, BDNF,
FJX1, MS4A15, LAMA3, LOC100133583, ARL4C, SAP30L-AS1, TMEM151A, CAV2, LOC100287037, NELL2, LOC150051, RPS27L, UGT8, TMCC3, SLC12A2, CTSV, DAPK2, LOC100287556, LOC100509764, SH3RF3, TNFSF9, SLC26A2, ASCC1, ADGRD1, NRIP1,
BMP4, GUSBP5, ABTB3, LMO3, LOC101929765, LY86, CAV1, NOBOX, ELOVL4, PKN3, THBS1, IGDCC4

Down-regulated or lower (313):
A1BG-AS1, A2M, ABHD17C, ACSL4, ACSL5, ACTL8, AGR2, AGR3, AGT, AHCYL2, AKAP12, ALDH2, AMD1, ANKRD22, ANKRD60, ANP32A-IT1, AOX1, AQP3, AQP4, ARRDC3, ARSG, ASS1, ATAD3C, ATP2B4, ATP6V1C2,
ATXN7, B3GNT7, B4GALNT2, BCL2L15, BCL3, BCL6, BHLHE40, BICDL1, BLNK, BPIFA1, BPIFA2, BZW1, C1QTNF12, C1RL, C1S, C3, C4A, C5, C6orf141, CA2, CAPN8, CARD6, CASP4, CCDC70, CCDC87,
CCL24, CD38, CEBPB, CEBPD, CEBPE, CEMIP, CFB, CFH, CFHR1, CFI, CHI3L1, CHI3L2, CIB4, CLDN2, CMA1, CMPK2, CMTM2, CNN1, COL6A3, CP, CPS1, CPXM1, CRYBG3, CTSB, CTSL,
CXCL1, CXCL14, CXCL17, CXCR4, DEFB103B, DEPTOR, DIRAS3, DLK2, DMBT1, DMGDH, DNAJC12, DNTTIP1, DPEP3, DTX3L, DUSP23, EFNA1, ELF3, ELL2, ERO1A, ERP27, ETNPPL, ETS2, EVA1C, F13A1, F3,
FAM20A, FANCD2OS, FBXL19-AS1, FGA, FGB, FGG, FGL1, FLJ30064, FLJ36848, FLRT3, FZD10, GAL, GARIN2, GBP2, GBP3, GCH1, GCHFR, GCNA, GFPT2, GNA15, GPCPD1, GPX3, GRAP2, GSDMC, H1-6,
HBB, HBE1, HCAR3, HINT3, HLA-DQA1, HMOX1, HP, HPR, HRH1, IER5L, IFI16, IFITM1, IFITM2, IFITM3, IGFLR1, IL13RA1, IL1R1, IL1R2, IL20RB, ISLR2, JUNB, KCNK16, KCNMB4, KCNQ3, KLRC3,
KNCN, KRT16, KRT6A, KRT6C, KRT9, KYNU, LCN2, LENG9, LINC01511, LINC01514, LNCAROD, LOC100131316, LOC100288271, LOC100505728, LOC100505942, LOC100506941, LOC100508342, LOC100653233, LOC101929084, LOC284837, LOC285957, LOC340340, LOC388820, LOC389765, LOC727916,
LOC728073, LONRF3, LOX, LRP4, LYN, MADCAM1, MAP3K5, MIR4296, MLKL, MMP1, MMP13, MNX1, MRPL14, MT1M, MTPN, MTRR, MTUS1, MUC1, MUC5B, MUSTN1, MVP, MX2, MYO1G, NAMPT, NAPSA,
NFKBIZ, NLRC5, NMI, NNMT, NPTX1, OAS1, OPN3, OSMR, P2RX7, PANK1, PAPSS2, PAXBP1-AS1, PCDHGA10, PCOLCE2, PCSK6, PCSK9, PDGFA, PDGFRL, PELI1, PI3, PIM3, PKDCC, PLPP3, PMAIP1, POM121L2,
PPBP, PRSS3, PSMD6-AS2, PTGR1, PTP4A3, PYY2, RAB27A, RAB36, RASL11A, RHOV, RNF125, RSPO3, S100A8, S100A9, S100P, SACK1A, SBNO2, SBSN, SCGB2A1, SCO2, SEMA4B, SERPINA1, SERPINB1, SFTPA2, SFTPB,
SGPP2, SHOC1, SIAE, SKAP2, SLC16A10, SLC16A9, SLC22A31, SLC25A37, SLC34A2, SLC45A4, SLC6A14, SLC6A3, SLC7A2, SLCO2A1, SLFN5, SLPI, SNHG15, SNORA71B, SOCS3, SOD2, SP5, SPINK1, SPINK4, SPOCK1, SPSB4,
SPTSSA, SQOR, SRGN, STEAP1, STEAP4, STOM, STRIP2, STYK1, TAAR5, TAC4, TC2N, TCIM, TF, TLR3, TM4SF20, TMED6, TMEM140, TMPO-AS1, TNFAIP8, TNFSF10, TP53INP2, TRANK1, TREM1, TRIB2, TSPAN8,
TYMP, UBE2L6, UNC5CL, VRTN, VWA5A, WDR86, WDR86-AS1, WFDC10B, WFDC11, WFDC3, ZIM2, ZNRF3, ZSCAN12P1
